Organism: Homo sapiens
Source: Harmonizome dataset Carcinogenome Chemical Perturbation Carcinogenicity Signatures
Set type: small molecule perturbation
Association: gene-small molecule perturbation associations by differential expression of gene following small molecule perturbation
Measurement: gene expression by L1000 assay

Increased expression (16):
- CIAO3 (cytosolic iron-sulfur assembly component 3)
- GPER1 (G protein-coupled estrogen receptor 1)
- MYLK (myosin light chain kinase)
- SYNE2 (spectrin repeat containing nuclear envelope protein 2)
- IKBKE (inhibitor of nuclear factor kappa B kinase subunit epsilon)
- LCN2 (lipocalin 2)
- ABCC5 (ATP binding cassette subfamily C member 5)
- VAV3 (vav guanine nucleotide exchange factor 3)
- NUDT9 (nudix hydrolase 9)
- KIF20A (kinesin family member 20A)
- UBQLN2 (ubiquilin 2)
- HEBP1 (heme binding protein 1)
- STK10 (serine/threonine kinase 10)
- DYRK3 (dual specificity tyrosine phosphorylation regulated kinase 3)
- ANTKMT (adenine nucleotide translocase lysine methyltransferase)
- KRT15 (keratin 15)

Decreased expression (14):
SCAND1 MRPS2 CDC20 UGDH SLC7A5 FGFR4 TLR4 PPP2R5E EIF5 CTSD STAT1 HERPUD1 MORF4L2 FIS1

Set: CRCGN014_HEPG2_24H:F19
4-nitroanthranilic acid 40.6 um perturbation at 24 h in HEPG2 (Carcinogenome)
